Set: CRCGN017_MCF10A.WT.HP_24H:N06
Species: Homo sapiens
Database: Harmonizome dataset Carcinogenome Chemical Perturbation Carcinogenicity Signatures
Description: 3,3'-dimethylbenzidine.2hcl 10.98 um perturbation at 24 h in MCF10A.WT.HP (Carcinogenome)
Set type: small molecule perturbation
Association: gene-small molecule perturbation associations by differential expression of gene following small molecule perturbation
Measurement: gene expression by L1000 assay

Increased expression (16):
- WIF1 (Wnt inhibitory factor 1)
- AXIN1 (axin 1)
- CXCL2 (C-X-C motif chemokine ligand 2)
- PRKCQ (protein kinase C theta)
- PMAIP1 (phorbol-12-myristate-13-acetate-induced protein 1)
- HBB (hemoglobin subunit beta)
- CERK (ceramide kinase)
- GPATCH8 (G-patch domain containing 8)
- BAX (BCL2 associated X, apoptosis regulator)
- CHAC1 (ChaC glutathione specific gamma-glutamylcyclotransferase 1)
- CNPY3 (canopy FGF signaling regulator 3)
- CCL2 (C-C motif chemokine ligand 2)
- CXCL3 (C-X-C motif chemokine ligand 3)
- DENND2D (DENN domain containing 2D)
- FBXO11 (F-box protein 11)
- MUC16 (mucin 16, cell surface associated)

Decreased expression (18):
CDC25B, NPDC1, UBE3C, HMG20B, EXOSC4, ARID4B, TRAPPC3, MAPKAPK3, ERBB2, SLC36A1, STAT1, CIAPIN1, DNAJA3, MSN, CD320, GNL2, BASP1, FFAR2
